# CPC014 MCF7 6H-BRD-U51951544-10.0

Organism: Homo sapiens
Source: Enrichr library LINCS L1000 Chem Pert
Set type: genes differentially expressed after treatment with a drug or compound
Resource: https://clue.io/

Up-regulated or higher (95):
AAK1 AAMDC ADCY9 ADRA1A AGER AGRN ALDH1A3 ALDH6A1 ANGEL2 ANGPT2 ANXA2P2 AOX1 APOBEC3A ARHGAP33 ASAP2 ASCC1 ATP6V0A1 ATP6V0E1 BAHCC1 BCKDHB BMP3 BRD4 C1orf56 C2CD2L CAP2
CAPN10 CCDC7 CCND2 CD164 CD55 CFAP298 CLOCK CNOT1 COPE COPS8 CRTAP CYP1A2 DDB1 DECR2 DOCK6 DOCK9 DTX2 EGFR EI24 EIF5A ELK3 ENTPD7 EPS8L2 F3 GDF3
GSTK1 HAX1 HBB HNRNPA3 ID3 ID4 IDH3G IER3IP1 IFI44L IFNW1 IGF1R IGF2R IGFALS ISG20L2 ITCH ITGB4 ITSN1 KARS1 KCNQ1 KIR3DL1 LIG3 LOX NPR2 NR3C1 NR3C2
NRF1 NSUN6 NTRK2 NUDT2 PHC1 PKP3 PNLIPRP2 PPFIA1 PRPF18 PTPRC RADX RALBP1 RENBP TAFAZZIN TEAD3 TM9SF1 TOX4 TP53AIP1 TSSK2 WWC2

Down-regulated or lower (198):
IPO13 AKAP13 FKBP4 HEBP1 GNG11 ASMT ERAP1 GGA1 CACNA2D1 DICER1 ADAMTS7 GALNT2 BSPRY OXA1L HTATSF1 FLT3LG ALKBH1 FFAR3 PLAAT1 SIKE1 LPGAT1 HAND2 RPN1 PLSCR2 ANGPTL2
LIPA CRBN CAPNS1 AOAH FGF6 FOXO1 CHD7 STAT1 TCERG1 COL4A6 ATP2A3 SMNDC1 CD3G SLC22A1 HLA-E CREBZF CTRL AQP4 GUCA1A ANKRD36BP2 CCN2 ELAC1 FUBP3 AOC4P NUP93
CBR3 BLOC1S1 HSPH1 PPP1R14B CNIH1 GPR31 MNAT1 CD163 AGK ANXA5 GOSR1 HROB COPS7A RAB3GAP1 ATP2C1 CD47 ELMO1 HDGFL3 IGHM AQP1 DEGS1 NUSAP1 ATP8B4 PFKL HIKESHI
CASKIN2 ABCD2 AUH ANKRD27 NNT ATP6AP2 TSR3 STAT3 PHGDH B3GALNT1 DDX19A APAF1 CCNT2 CD6 FOXC2 AGRP GPX7 COL5A1 FERMT2 EEF1D JADE2 SPAG7 RPL18 MYL9 CIITA
ZC2HC1C ATG4B DDR1 CD86 HIF1AN AQP3 B4GALT1 EIF2B1 FTCD CD4 CCT8 ARID5B CDKN1C DNAJA3 ARHGAP25 AP3S2 NOSIP ANXA11 GGTLC2 ABLIM1 PSMD2 ASMTL-AS1 CYP27B1 CALU DHX34
RXYLT1 CEP112 CHD3 EGFR ARL6IP4 AKT3 BBS9 SSTR3 PLXNA1 TMCO1 PLP1 ASB1 HS3ST1 FAM13A ISOC1 DNALI1 HNRNPDL BAD ARSL ARHGAP44 CTF1 WASHC4 A1CF SLC3A2 ADCK2
FBRS GJB1 ICAM3 ATP6V1D GNA12 B3GNT1 DAP CREBBP CD2BP2 GNPDA1 CSNK2A1 ARHGAP32 SORBS3 KLHL21 SLC29A1 ADSL DAXX ARL4D ABCF1 STAT5B NREP ALDOC DBN1 CYLD USP14
KIF14 PLSCR4 JMJD6 ACAT1 EED HEG1 HESX1 CYRIA TFDP1 ZNF586 ARG2 PSME2 DMAC2L CAT CHI3L1 PLOD2 CD84 CAPRIN1 CRB1 FLNB FKSG49 DOK5 EIF4E2
